9hr caffeine
Rattus norvegicus, Enrichr library TG GATES 2020

Set type: genes differentially expressed in rat or human cells and tissues after a compound
Resource: https://toxico.nibiohn.go.jp/english/

Genes (307):
Nmi Pabpn1 Cdt1 Hycc2 Hnrnpu Mex3b RT1-S3 Bmp4 Trmt10b Fgr Sdc3 Sorbs3 Pxylp1 Fads1 Irf9 Cryl1 Tfcp2 Mmachc Ccnl2 Rbm39 Sh3bgrl3 Tmem263 Mtmr7 Ppif Rtn4
Ptprf Pcbp4 Isg15 Lgals1 Ednra Dgkd Noct Gck Gpam C5l1 Arl4d DYNLT1A Zbtb48 Fmo3 Agpat2 Zfp189 Elapor1 Slc17a2 Mx2 Aif1 Avpr1a Abcb1a Prune2 Acmsd Txndc5
Prr5 Apol7a Vbp1 Slc25a15 R3hdm2 Slc30a7 Myo1b Abcc2 Epn2 Mllt1 Igfals Serpine2 Golph3l Dhx32 Ppm1k Retreg1 Adh4 Polg2 Cav2 Slc25a25 Tmem150c Abcg5 Med4 Mapre3 Ceacam1
Brd4 Ms4a6a Pla2g4a IRGM1 Casp8ap2 Cyp26b1 LOC102555400 Hopx Rbl1 Tubb2a Ncapd2 Slc41a3 Bdh1 Serpina7 Ccnb2 S100a4 Anxa3 Serpinh1 Gpt2 Pex14 Pik3r1 Dact2 Ppp1r3b Gch1 Nmnat3
Phtf2 C2h1orf162 Chac2 Hs6st1 LOC100909928 Fxyd1 Prim1 Plcxd2 Zrsr2-ps1 Rnf141 Hdhd3 Ugp2 Orc5 Trub1 Atp6v0a4 P4ha1 Scly LOC102551991 Abhd5 Fabp12 Inmt Enpp2 Dbr1 Tnrc18 Foxred1
Fcer1g Nrbp2 Abhd2 Cdc42ep4 Hacd3 Ccnd1 Zkscan1 Gls Bola3 Osbpl1a MCHM2 Adss1 Olfml3 Fads2 Pcnx4 Coa5 Skil Ablim1 Gbp7 Lasp1 Gclm Cd38 Arrdc3 Unc93b1 Unc13c
Hnrnpa2b1 Lpin1 Phactr1 Etfrf1 Zfp367 Nectin2 Actn1 Rt1-ec2 Dnajc12 Faxdc2 Ca8 Ppm1l Slc9a9 Edem1 Mcrip2 Coro1a Tap1 Chpt1 BCL2A1A Cnn3 Akr1c12 Ccdc28b GM14744 Hao2 LOC501038
Rasgef1b Epb41 Hdac2 Slc13a5 Hes1 Islr Lama3 Stim2 Unc5cl Igtp Mgat4b Golim4 Crip1 Slc38a2 Ptgr1 Ip6k2 Fbxo33 Larp4b Tent5a Tnfaip8l1 Nherf1 Slco1a4 Traf6 Slc22a5 Pde4b
RGD1559600 Pla2g12a Golt1a Tagap Crym Fmo2 Poc1b Aco2 RT1-T24-4 Tubb5 Kcnj15 Msn Asl B4galt1 Lrat Zfp420 RT1-CE1 Ptprc Evl Apol9a Sfmbt1 Slc7a7 Prkcb C5h1orf50 Rac2
Gucy1b2 Abcg8 Rtf1 Klkb1 Carhsp1 Acsm3 Susd2 Eif2ak2 Mospd3 Sgk1 Eif4ebp3 Fga Nat8 Cped1 Cyp1a1 Paqr9 Cnpl Ppfibp1 Alad Cyp26a1 Nit1 Nnmt Hsd17b2 Zfp775 L3hypdh
Irf1 Strbp Coq8a Slc6a9 Abhd15 CBM2 Myo9b Uba7 Ccdc90b Prodh1 Atp1b1 Tfpt Gbp2 RT1-CE5 Slc20a1 Pcgf6 Mdh1 Gzma Eri2 Hamp Slc34a2 Hyal3 Slc39a6 Zfpm1 Mx1
Mafb Ildr2 Tcf7l2 Wasf1 Znrf3 Ptgr2 Stambpl1 ZFP750 Mageh1 Fkbp5 Psmb9 Por Rtn4rl1 Fmo1 Ap3s1 Kgd4 Plin5 Ube2d1 Agxt Got1 Gnpnat1 Tmed3 Dmxl1 Thoc5 Mcm6
Irf7 Cars1 Pfkfb1 Gas6 Micu3 Slfn5 Stac3
